Organism: Homo sapiens
Source: Harmonizome dataset CMAP Signatures of Differentially Expressed Genes for Small Molecules
Set type: small molecule perturbation
Association: gene-small molecule associations by differential expression of gene following small molecule perturbation
Measurement: gene expression by microarray

Increased expression (98):
- ABCB6 (ATP binding cassette subfamily B member 6 (LAN blood group))
- ADAM22 (ADAM metallopeptidase domain 22)
- AGT (angiotensinogen)
- AK1 (adenylate kinase 1)
- ALDH3A1 (aldehyde dehydrogenase 3 family member A1)
- ART1 (ADP-ribosyltransferase 1)
- ATXN3 (ataxin 3)
- C1orf54 (chromosome 1 open reading frame 54)
- CACNA2D1 (calcium voltage-gated channel auxiliary subunit alpha2delta 1)
- CARD10 (caspase recruitment domain family member 10)
- CCL5 (C-C motif chemokine ligand 5)
- CD58 (CD58 molecule)
- CD6 (CD6 molecule)
- CD79A (CD79a molecule)
- CD86 (CD86 molecule)
- CD96 (CD96 molecule)
- CDK19 (cyclin dependent kinase 19)
- CHST5 (carbohydrate sulfotransferase 5)
- CNKSR2 (connector enhancer of kinase suppressor of Ras 2)
- CPN2 (carboxypeptidase N subunit 2)
- CPQ (carboxypeptidase Q)
- CXCR4 (C-X-C motif chemokine receptor 4)
- CYP2B7P (cytochrome P450 family 2 subfamily B member 7, pseudogene)
- CYP4F12 (cytochrome P450 family 4 subfamily F member 12)
- CYSLTR2 (cysteinyl leukotriene receptor 2)
- DAAM2 (dishevelled associated activator of morphogenesis 2)
- DEPP1 (DEPP autophagy regulator 1)
- EPB41L4A (erythrocyte membrane protein band 4.1 like 4A)
- ERCC2 (ERCC excision repair 2, TFIIH core complex helicase subunit)
- EYA3 (EYA transcriptional coactivator and phosphatase 3)
- FAM13C (family with sequence similarity 13 member C)
- FBLN1 (fibulin 1)
- FLNC (filamin C)
- FXYD7 (FXYD domain containing ion transport regulator 7)
- GAP43 (growth associated protein 43)
- GH1 (growth hormone 1)
- GJD2 (gap junction protein delta 2)
- GLRA1 (glycine receptor alpha 1)
- HOXD3 (homeobox D3)
- IFI27 (interferon alpha inducible protein 27)
- IFI6 (interferon alpha inducible protein 6)
- ITGB6 (integrin subunit beta 6)
- IZUMO4 (IZUMO family member 4)
- KLF1 (KLF transcription factor 1)
- KLHL22 (kelch like family member 22)
- KLRB1 (killer cell lectin like receptor B1)
- KRIT1 (KRIT1 ankyrin repeat containing)
- KRT14 (keratin 14)
- LAMA4 (laminin subunit alpha 4)
- LILRB3 (leukocyte immunoglobulin like receptor B3)
- LLGL1 (LLGL scribble cell polarity complex component 1)
- LLPH (LLP homolog, long-term synaptic facilitation factor)
- LOXL2 (lysyl oxidase like 2)
- LUZP4 (leucine zipper protein 4)
- MAGEC1 (MAGE family member C1)
- MYCNOS (MYCN opposite strand)
- NDUFB7 (NADH:ubiquinone oxidoreductase subunit B7)
- NYNRIN (NYN domain and retroviral integrase containing)
- PARVB (parvin beta)
- PAX1 (paired box 1)
- PER1 (period circadian regulator 1)
- PKD1L1-AS1 (PKD1L1 antisense RNA 1)
- PLAT (plasminogen activator, tissue type)
- PLEKHF1 (pleckstrin homology and FYVE domain containing 1)
- PLXDC1 (plexin domain containing 1)
- PRB1 (proline rich protein BstNI subfamily 1)
- PRDX2 (peroxiredoxin 2)
- RANBP3 (RAN binding protein 3)
- REEP2 (receptor accessory protein 2)
- RFPL1 (ret finger protein like 1)
- RFPL2 (ret finger protein like 2)
- RHAG (Rh associated glycoprotein)
- RIPOR2 (RHO family interacting cell polarization regulator 2)
- RNASE2 (ribonuclease A family member 2)
- S100A7 (S100 calcium binding protein A7)
- S100A9 (S100 calcium binding protein A9)
- SCN10A (sodium voltage-gated channel alpha subunit 10)
- SCNN1G (sodium channel epithelial 1 subunit gamma)
- SIM2 (SIM bHLH transcription factor 2)
- SLC1A7 (solute carrier family 1 member 7)
- SLC66A1 (solute carrier family 66 member 1)
- SOX18 (SRY-box transcription factor 18)
- SPN (sialophorin)
- SPRR2B (small proline rich protein 2B)
- SPTLC3 (serine palmitoyltransferase long chain base subunit 3)
- SRC (SRC proto-oncogene, non-receptor tyrosine kinase)
- STOML1 (stomatin like 1)
- STS (steroid sulfatase)
- SYT11 (synaptotagmin 11)
- TAS2R4 (taste 2 receptor member 4)
- TCF4 (transcription factor 4)
- TDRD12 (tudor domain containing 12)
- TESMIN (testis expressed metallothionein like protein)
- VPREB3 (V-set pre-B cell surrogate light chain 3)
- WHRN (whirlin)
- ZNF154 (zinc finger protein 154)
- ZNF440 (zinc finger protein 440)
- ZNF76 (zinc finger protein 76)

Decreased expression (98):
- CLDN11 (claudin 11)
- FAM131A (family with sequence similarity 131 member A)
- DAPP1 (dual adaptor of phosphotyrosine and 3-phosphoinositides 1)
- FAM30A (family with sequence similarity 30 member A)
- TMEM120B (transmembrane protein 120B)
- TRIM36 (tripartite motif containing 36)
- CCNK (cyclin K)
- TMEM158 (transmembrane protein 158)
- SLPI (secretory leukocyte peptidase inhibitor)
- ETV6 (ETS variant transcription factor 6)
- FBXL8 (F-box and leucine rich repeat protein 8)
- KCNMB3 (potassium calcium-activated channel subfamily M regulatory beta subunit 3)
- KCNF1 (potassium voltage-gated channel modifier subfamily F member 1)
- NDE1 (nudE neurodevelopment protein 1)
- SLC47A1 (solute carrier family 47 member 1)
- CYP26A1 (cytochrome P450 family 26 subfamily A member 1)
- MFSD6 (major facilitator superfamily domain containing 6)
- CLEC4E (C-type lectin domain family 4 member E)
- HOXC8 (homeobox C8)
- ZNF230 (zinc finger protein 230)
- SPRR1B (small proline rich protein 1B)
- AP1S1 (adaptor related protein complex 1 subunit sigma 1)
- SYNC (syncoilin, intermediate filament protein)
- DPY19L1P1 (DPY19L1 pseudogene 1)
- RIBC2 (RIB43A domain with coiled-coils 2)
- EGLN3 (egl-9 family hypoxia inducible factor 3)
- NPTX1 (neuronal pentraxin 1)
- FAM76A (family with sequence similarity 76 member A)
- DUSP9 (dual specificity phosphatase 9)
- XYLT2 (xylosyltransferase 2)
- COPZ2 (coat protein complex I subunit zeta 2)
- VN1R1 (vomeronasal 1 receptor 1)
- JHY (junctional cadherin complex regulator)
- ZBTB44 (zinc finger and BTB domain containing 44)
- GATA4 (GATA binding protein 4)
- GAST (gastrin)
- C8orf44 (chromosome 8 putative open reading frame 44)
- SENP7 (SUMO specific peptidase 7)
- PODNL1 (podocan like 1)
- KLRG1 (killer cell lectin like receptor G1)
- KCNK12 (potassium two pore domain channel subfamily K member 12)
- CFHR4 (complement factor H related 4)
- NALF1 (NALCN channel auxiliary factor 1)
- HDAC11 (histone deacetylase 11)
- LSM14B (LSM family member 14B)
- HIRA (histone cell cycle regulator)
- TRMU (tRNA mitochondrial 2-thiouridylase)
- BRAF (B-Raf proto-oncogene, serine/threonine kinase)
- PRKCE (protein kinase C epsilon)
- ZFHX2 (zinc finger homeobox 2)
- SLC41A3 (solute carrier family 41 member 3)
- MMP3 (matrix metallopeptidase 3)
- CES3 (carboxylesterase 3)
- PIM2 (Pim-2 proto-oncogene, serine/threonine kinase)
- TBC1D19 (TBC1 domain family member 19)
- SRD5A3 (steroid 5 alpha-reductase 3)
- NACA2 (nascent polypeptide associated complex subunit alpha 2)
- CUZD1 (CUB and zona pellucida like domains 1)
- HTR1E (5-hydroxytryptamine receptor 1E)
- DOCK4 (dedicator of cytokinesis 4)
- ZNF34 (zinc finger protein 34)
- CWC25 (CWC25 spliceosome associated protein)
- ZNF484 (zinc finger protein 484)
- ZNF506 (zinc finger protein 506)
- CLBA1 (clathrin binding box of aftiphilin containing 1)
- HTR1F (5-hydroxytryptamine receptor 1F)
- ZNF286A (zinc finger protein 286A)
- PADI3 (peptidyl arginine deiminase 3)
- QSER1 (glutamine and serine rich 1)
- C1QB (complement C1q B chain)
- ZBTB33 (zinc finger and BTB domain containing 33)
- C1orf159 (chromosome 1 open reading frame 159)
- POMT2 (protein O-mannosyltransferase 2)
- ZNF862 (zinc finger protein 862)
- CHML (CHM like Rab escort protein)
- BMP10 (bone morphogenetic protein 10)
- H4C4 (H4 clustered histone 4)
- H4C5 (H4 clustered histone 5)
- FFAR2 (free fatty acid receptor 2)
- BCL11B (BCL11 transcription factor B)
- ZNF446 (zinc finger protein 446)
- MRPL41 (mitochondrial ribosomal protein L41)
- ELSPBP1 (epididymal sperm binding protein 1)
- KCNQ3 (potassium voltage-gated channel subfamily Q member 3)
- FAM110B (family with sequence similarity 110 member B)
- SLC16A4 (solute carrier family 16 member 4)
- DNAJC24 (DnaJ heat shock protein family (Hsp40) member C24)
- H4C1 (H4 clustered histone 1)
- B9D2 (B9 domain containing 2)
- TSC22D4 (TSC22 domain family member 4)
- TRIM21 (tripartite motif containing 21)
- BCL2L2 (BCL2 like 2)
- AMPD1 (adenosine monophosphate deaminase 1)
- KRT83 (keratin 83)
- HMOX1 (heme oxygenase 1)
- NEAT1 (nuclear paraspeckle assembly transcript 1)
- RIN1 (Ras and Rab interactor 1)
- KCNN2 (potassium calcium-activated channel subfamily N member 2)

Gene list: phentolamine-3971
